Organism: Mus musculus
Source: Enrichr library RNAseq Automatic GEO Signatures Mouse
Set type: genes differentially expressed between conditions of a GEO RNA-seq study

Up-regulated or higher (250):
5830417I10Rik, AA986860, Abhd8, Abi3, Acacb, Acnat2, Adamts9, Adgb, Adgre1, Ahdc1, Ampd3, Ano6, Aph1c, Apobec3, Arhgap25, Arhgap4, Arhgdia, Arhgdib, Arpc1b, Asap2, Asb2, Atp2b2, Avpr1a, Axl, Bak1,
BC021767, BC085271, C1qa, C1qb, C1qc, Carmil1, Cbr1, Ccnd1, Cd300e, Cd300lf, Cd86, Cdk1, Cdkn1a, Cebpb, Cebpd, Cep131, Cep85l, Cfp, Chrm3, Clec4f, Clic1, Clpx, Cmklr1, Cnbd2, Col15a1,
Col1a1, Col3a1, Col6a1, Col6a3, Coro1a, Cpap, Csad, Csf1r, Csf2rb, Ctss, Cxcl13, Cyba, Cybb, Cyp17a1, Cyp2j9, Cyp3a11, Cyp3a41b, Cyp3a59, Cystm1, Cyth4, Ddit4, Dennd2b, Dmpk, Dnase2a, Dram1,
Dtx4, Dynlt1f, E2f1, Efna3, Ehd3, Lbp, Emilin2, Ephb6, Eps8l2, Fbn1, Fcer1g, Fcgr4, Fermt3, Fgd2, Fgr, Fnbp1, Folr2, Fpr1, Fpr2, G6pdx, Gadd45g, Galnt6, Gm10029, Gm10163, Gm11839,
Gm12250, Gm12435, Gm12792, Gm15459, Gm15793, Gm2058, Gm20589, Gm28043, Gm4202, GM42742, Gm8141, Gm9436, Gmds, Gmip, Gnaz, Gsta1, Gstm1, Gstm2, Gstm3, Gtse1, Gvin2, H1f2, H1f3, H1f4, H2-Q6,
H2-T24, H4c18, Hand2, Hck, Hcn3, Htatip2, Icam1, Ighg2c, Irf2bp2, Itgal, Itpripl1, Laptm5, Lasp1, Lrrc17, Ly86, Lyrm7, Lyz2, Mafb, Man2a2, Marcksl1, Marco, Marveld3, Mcm2, Mcm6, Megf8,
Mfsd6, Ms4a6c, Msn, Msr1, Mycn, Myo1f, Myof, Ncf1, Nek2, Nid2, Nlgn2, Nlrp3, Oas3, Orm2, Parp14, Pclo, Peg3, Per1, Pgd, Pilra, Pim3, Plac9, Plekhg2, Pola2, Postn,
Ppl, Prkcd, Prr15, Pter, Ptpn22, Ptprm, Rabep2, Rac2, Rasa3, Rasd1, Rasgef1b, Rdh11, Rec8, Rgs1, Rgs12, Rpl31-ps9, Scd1, Sdc3, Sec61a1, Sema4a, Sla, Sgk1, Shank2, Shfl, Siglec1,
Siglece, Slc11a1, Slc13a3, Slc15a2, Slc26a6, Slc37a2, Slfn1, Slit1, Sntb1, Sox12, Spn, Spon2, Spsb4, Stat2, Sytl5, Tbc1d22b, Tbxas1, Me1, Tcim, Tcirg1, Tipin, Tle3, Tle6, Tlr1, Tlr13,
Tlr2, Tmc3, Tmem132a, Tnfrsf1b, Tnip1, Tob2, Trim30d, Trim52, Trim68, Trpm2, Tsc22d3, Tuba8, Ubox5, Ugt1a5, Unc119, Unc45a, Unc93b1, Vav1, Vtcn1, Wdfy4, Wdr97, Zbtb7c, Zfhx2, Zg16, Zmynd8

Down-regulated or lower (250):
1600014C10Rik 1600029O15Rik 2510002D24Rik 4933406P04Rik 5730596B20Rik Aadat Abat Acaa1a Acadm Acat1 Aco2 Acot12 Acsm3 Adhfe1 Aga Agxt2 AI597479 Ak4 Aldh6a1 Aldh9a1 Amd1 Aox3 Ap2m1-ps Aqp4 Por
Arhgap29 Arl5b Arrdc3 Asnsd1 Atg4a Aurkaip1 Avl9 B4galt5 Bbox1 Bdh2 Bnip3 Bphl Btnl9 Ca1 Cacnb4 Cbr4 Ccdc117 Cenpp Cfap97 Chn2 Chuk Clec2d Clec2h Cmbl Coq10b
Cpeb3 Cpt1a Cript Crls1 Cryz Ctso Cutc Cxcl5 Cyp2c37 Cyp2u1 Cyp4a10 Cyp4a32 Cyp7b1 Dars1 Decr1 Decr2 Depdc7 Dhtkd1 Dnaja1 Dnajb1 Ech1 Echs1 Eci1 Enpp2 Erbb4
Esr2 F11 Fabp2 Fastkd5 Fbxo33 Fbxo36 Fitm2 Fzd4 G0s2 Gemin4 Ghitm Gm10182 Gm12922 Gm14292 Gm14416 Gm16305 Gm18553 Gm20538 Gm2423 GM28048 Gm29216 Gm30023 GM45233 Gm4952 Gm4956
Gm7488 Gm7803 Gm8520 Gm8797 Gm9845 Gpat4 Gpcpd1 Gpx6 Grm8 Grpel1 Gstt2 Gys2 H4c16 Hadh Hadhb Hectd2 Hhex Hibch Hint1 Hmgcl Hpgd Hsd17b10 Hsd3b3 Hspa8 Idh3b
Idi1 Klf10 Kmo Lage3 Lama3 Lmo4 Lrrc40 Luc7l Lyplal1 Maf1 Map3k5 Marchf2 Marchf5 Mccc2 Met Mims1 Atr Mmd Mmut Mpc1 Mrpl23-ps1 Mug7-ps Mup12 N4bp2 Nampt
Narf Nars2 Ncam2 Ndrg2 Ndufb5 Ndufb9 Ndufs1 Nek1 Nhlrc2 Nln Nr1d1 Ntn4 Nubpl Osbpl3 Osgin1 Pagr1a Pank1 Pbld2 Pcdh11x Pcsk4 Pctp Pf4 Phlda1 Plcxd2 Ppm1k
Prdx6 Prl2c2 Prss55 Ptch1 Pts Pxmp2 Rarres1 Rbm3 Rhbdd2 Rnd3 RP23-218K15.5 RP23-457I3.2 Rpl21-ps8 Rpl28-ps3 Rplp1 Rps12-ps3 Rps27rt Rps3a2 S2bpcox16 Sdhc Sema3c Serpina12 Sertad2 Sinhcaf Slc10a5
Slc16a2 Slc22a7 Slc23a2 Slc25a13 Slc25a32 Slc27a1 Slc27a2 Slc2a2 Slc2a9 Slc6a12 Sox6 Spata31f1a Sspn Stard7 Stum Suclg2 Sucnr1 Sult1b1 Sult2a8 Syt1 Taf9 Tbc1d30 Tdo2 Tef Tfrc
Thap12 Thbs3 Them7 Themis Tmem120a Tmem134 Tmem248 Tmem254 Tspan12 Tstd1 Uap1 Uba52rt Ubd Ugcg Ugt2a3 Usp31 Vnn3 Vwa8 Wdr77 Wwp1 Yif1a Zfand2a Zfp36l1 Zfp36l2 Zfp383

Gene set: Ribosome-Profiling Supports Futile Cycling GSE104503 1
Study: GSE104503
